Canagliflozin (hemihydrate)_NCI-H2122
Homo sapiens, Harmonizome dataset Tahoe Therapeutics Tahoe 100M Perturbation Atlas

Canagliflozin (hemihydrate) perturbation in NCI-H2122 cell line (Tahoe Therapeutics)

Set type: drug perturbation
Association: gene-drug perturbation associations by differential expression of gene following drug perturbation
Measurement: gene expression by RNA-seq

Increased expression (100):
- PDE10A (phosphodiesterase 10A)
- RPS6 (ribosomal protein S6)
- NAMPT (nicotinamide phosphoribosyltransferase)
- IMMP2L (inner mitochondrial membrane peptidase subunit 2)
- PRRC2C (proline rich coiled-coil 2C)
- GBE1 (1,4-alpha-glucan branching enzyme 1)
- VIM (vimentin)
- IGF2BP3 (insulin like growth factor 2 mRNA binding protein 3)
- P4HA1 (prolyl 4-hydroxylase subunit alpha 1)
- KMT2E (lysine methyltransferase 2E (inactive))
- PTBP3 (polypyrimidine tract binding protein 3)
- TANC2 (tetratricopeptide repeat, ankyrin repeat and coiled-coil containing 2)
- FMNL2 (formin like 2)
- RPS12 (ribosomal protein S12)
- VGF (VGF nerve growth factor inducible)
- PABPC1 (poly(A) binding protein cytoplasmic 1)
- SYT1 (synaptotagmin 1)
- KMT2C (lysine methyltransferase 2C)
- CCNY (cyclin Y)
- EZR (ezrin)
- IGF2BP2 (insulin like growth factor 2 mRNA binding protein 2)
- JMJD1C (jumonji domain containing 1C)
- NFAT5 (nuclear factor of activated T cells 5)
- PTGES2 (prostaglandin E synthase 2)
- HSP90AB1 (heat shock protein 90 alpha family class B member 1)
- ANKIB1 (ankyrin repeat and IBR domain containing 1)
- NAP1L1 (nucleosome assembly protein 1 like 1)
- GOLGA4 (golgin A4)
- GPHN (gephyrin)
- MT2A (metallothionein 2A)
- TRIO (trio Rho guanine nucleotide exchange factor)
- ZNF292 (zinc finger protein 292)
- GMDS (GDP-mannose 4,6-dehydratase)
- RPL12 (ribosomal protein L12)
- PTMA (prothymosin alpha)
- NF1 (neurofibromin 1)
- ARHGEF12 (Rho guanine nucleotide exchange factor 12)
- KDM5B (lysine demethylase 5B)
- CCDC88A (coiled-coil and HOOK domain protein 88A)
- RPLP1 (ribosomal protein lateral stalk subunit P1)
- NEDD4L (NEDD4 like E3 ubiquitin protein ligase)
- NPM1 (nucleophosmin 1)
- GLS2 (glutaminase 2)
- MAML2 (mastermind like transcriptional coactivator 2)
- OXR1 (oxidation resistance 1)
- LAMA4 (laminin subunit alpha 4)
- NCKAP1 (NCK associated protein 1)
- ARHGAP26 (Rho GTPase activating protein 26)
- NKD1 (NKD inhibitor of Wnt signaling pathway 1)
- ANO6 (anoctamin 6)
- RPL31 (ribosomal protein L31)
- AKT3 (AKT serine/threonine kinase 3)
- RPL11 (ribosomal protein L11)
- TRA2A (transformer 2 alpha homolog)
- SND1 (staphylococcal nuclease and tudor domain containing 1)
- CXCL8 (C-X-C motif chemokine ligand 8)
- ERRFI1 (ERBB receptor feedback inhibitor 1)
- CAMK2D (calcium/calmodulin dependent protein kinase II delta)
- ANKRD17 (ankyrin repeat domain 17)
- ROBO2 (roundabout guidance receptor 2)
- MAP4K5 (mitogen-activated protein kinase kinase kinase kinase 5)
- SLC2A3 (solute carrier family 2 member 3)
- AKAP12 (A-kinase anchoring protein 12)
- MSI2 (musashi RNA binding protein 2)
- STC1 (stanniocalcin 1)
- DIAPH2 (diaphanous related formin 2)
- CSNK1A1 (casein kinase 1 alpha 1)
- FHIP1A (FHF complex subunit HOOK interacting protein 1A)
- PEG10 (paternally expressed 10)
- SCAF8 (SR-related CTD associated factor 8)
- SLC38A2 (solute carrier family 38 member 2)
- RAB7A (RAB7A, member RAS oncogene family)
- WAC (WW domain containing adaptor with coiled-coil)
- ATP11B (ATPase phospholipid transporting 11B (putative))
- OSBPL8 (oxysterol binding protein like 8)
- LCORL (ligand dependent nuclear receptor corepressor like)
- ROBO1 (roundabout guidance receptor 1)
- HMGA2 (high mobility group AT-hook 2)
- PDIA3 (protein disulfide isomerase family A member 3)
- SQSTM1 (sequestosome 1)
- SPARC (secreted protein acidic and cysteine rich)
- ADAM17 (ADAM metallopeptidase domain 17)
- RBM39 (RNA binding motif protein 39)
- RPL26 (ribosomal protein L26)
- RBM25 (RNA binding motif protein 25)
- TPR (translocated promoter region, nuclear basket protein)
- SEMA3A (semaphorin 3A)
- GFPT1 (glutamine--fructose-6-phosphate transaminase 1)
- RTN4 (reticulon 4)
- TOP2B (DNA topoisomerase II beta)
- JUN (Jun proto-oncogene, AP-1 transcription factor subunit)
- DNAJC15 (DnaJ heat shock protein family (Hsp40) member C15)
- HP1BP3 (heterochromatin protein 1 binding protein 3)
- PDE8A (phosphodiesterase 8A)
- ALCAM (activated leukocyte cell adhesion molecule)
- KDELR2 (KDEL endoplasmic reticulum protein retention receptor 2)
- VMP1 (vacuole membrane protein 1)
- KDM5A (lysine demethylase 5A)
- NUP153 (nucleoporin 153)
- RABGAP1L (RAB GTPase activating protein 1 like)

Decreased expression (100):
GRB10, ITGA2, LMO7, LAMC2, SAMD4A, MYO1E, CEACAM6, SEMA3C, ERO1A, MUC16, ATOSA, CEACAM5, BACE2, MGAT5, ANTXR2, PDE4D, PITPNC1, KYNU, FN1, CEMIP, RAB11FIP1, PTPN12, TM4SF1, PLAUR, OSMR,
ATP2C2, POTEF, RICTOR, AKAP13, SMURF1, MAST4, PTPRM, CD55, ABHD17C, PHLDB2, ARHGAP21, TMCC3, SEMA4B, SPNS2, RBM47, PPARD, ZNF185, RNF213, LRRFIP1, ESYT2, STEAP4, MDM2, LIMCH1, ITPRID2, SLC6A14,
IGFBP3, THRB, ANXA2, SLMAP, KIF13B, CDCP1, TBC1D22A, BRIP1, NPEPPS, MUC13, IGF1R, NUFIP2, BASP1, EXT1, INTS6, RSAD2, PRDM1, SPDYA, CP, TPCN1, DLG1, BZW1, GRAMD1B, ZNF217, CAPN2,
TNRC18, INPP4B, ABCG1, GLIS3, GCC2, TMEM87A, AK1, TBC1D8, LAMB3, SCEL, SMOC1, VCAN, GPCPD1, DENND2C, BMAL2, EXOC6B, PRKCSH, NR3C1, MYO5C, ITGB1, ZMYND8, MACC1, SHB, ADNP, LPP
